Gene set: Htt-interacting Proteins Identified By Y2H Assay PMID17500595
Species: Mus musculus
Database: Enrichr library HDSigDB Mouse 2021
Study: PMID:17500595
Set type: gene signatures collected for Huntington's disease research
Resource: https://www.hdinhd.org/

Genes (99):
- Add3 (adducin 3)
- Ap2a2 (adaptor-related protein complex 2, alpha 2 subunit)
- Apbb2 (amyloid beta precursor protein binding family B member 2)
- Api5 (apoptosis inhibitor 5)
- Arhgap24 (Rho GTPase activating protein 24)
- Arhgap25 (Rho GTPase activating protein 25)
- Baiap2 (brain-specific angiogenesis inhibitor 1-associated protein 2)
- Baz1a (bromodomain adjacent to zinc finger domain 1A)
- Bzw2 (basic leucine zipper and W2 domains 2)
- Ccdc88a (coiled coil domain containing 88A)
- Cep63 (centrosomal protein 63)
- Chmp4b (charged multivesicular body protein 4B)
- Clasp1 (CLIP associating protein 1)
- Copb1 (coatomer protein complex, subunit beta 1)
- Crebbp (CREB binding protein)
- Ctnnb1 (catenin beta 1)
- Cul2 (cullin 2)
- Cul5 (cullin 5)
- Dctn2 (dynactin 2)
- Dnaja3 (DnaJ heat shock protein family (Hsp40) member A3)
- Dnajc11 (DnaJ heat shock protein family (Hsp40) member C11)
- Dnajc21 (DnaJ heat shock protein family (Hsp40) member C21)
- Dnajc4 (DnaJ heat shock protein family (Hsp40) member C4)
- Dnali1 (dynein, axonemal, light intermediate polypeptide 1)
- Dnm1 (dynamin 1)
- Dnm2 (dynamin 2)
- Dnm3 (dynamin 3)
- Dock11 (dedicator of cytokinesis 11)
- Dock9 (dedicator of cytokinesis 9)
- Dync1h1 (dynein cytoplasmic 1 heavy chain 1)
- Ehmt1 (euchromatic histone methyltransferase 1)
- Ezr (ezrin)
- Fez1 (fasciculation and elongation protein zeta 1)
- Fnbp4 (formin binding protein 4)
- Gapdhrt2 (glyceraldehyde-3-phosphate dehydrogenase, retrotransposed 2)
- Gtf3c3 (general transcription factor IIIC, polypeptide 3)
- Hax1 (HCLS1 associated X-1)
- Hip1 (huntingtin interacting protein 1)
- Hspd1 (heat shock protein 1 (chaperonin))
- Hypk (huntingtin interacting protein K)
- Jakmip1 (janus kinase and microtubule interacting protein 1)
- Klf11 (Kruppel-like transcription factor 11)
- Kpna3 (karyopherin subunit alpha 3)
- Ldoc1 (regulator of NFKB signaling)
- Maco1 (macoilin 1)
- Med15 (mediator complex subunit 15)
- Mef2d (myocyte enhancer factor 2D)
- Mkrn2 (makorin, ring finger protein, 2)
- Mtus1 (mitochondrial tumor suppressor 1)
- Napb (N-ethylmaleimide sensitive fusion protein attachment protein beta)
- Ncor1 (nuclear receptor co-repressor 1)
- Nfkb1 (nuclear factor of kappa light polypeptide gene enhancer in B cells 1, p105)
- Nub1 (negative regulator of ubiquitin-like proteins 1)
- Odf2l (outer dense fiber of sperm tails 2-like)
- Optn (optineurin)
- Ostf1 (osteoclast stimulating factor 1)
- P4ha1 (procollagen-proline, 2-oxoglutarate 4-dioxygenase (proline 4-hydroxylase), alpha 1 polypeptide)
- Pacsin1 (protein kinase C and casein kinase substrate in neurons 1)
- Pibf1 (progesterone immunomodulatory binding factor 1)
- Pik3r1 (phosphoinositide-3-kinase regulatory subunit 1)
- Pik3r2 (phosphoinositide-3-kinase regulatory subunit 2)
- Pik3r3 (phosphoinositide-3-kinase regulatory subunit 3)
- Pkm (pyruvate kinase, muscle)
- Ppa2 (pyrophosphatase (inorganic) 2)
- Pparg (peroxisome proliferator activated receptor gamma)
- Ppl (periplakin)
- Prmt2 (protein arginine N-methyltransferase 2)
- Prpf40a (pre-mRNA processing factor 40A)
- Psmd4 (proteasome (prosome, macropain) 26S subunit, non-ATPase, 4)
- Ptk6 (PTK6 protein tyrosine kinase 6)
- Rnf20 (ring finger protein 20)
- Rnf40 (ring finger protein 40)
- Sash1 (SAM and SH3 domain containing 1)
- Setd2 (SET domain containing 2)
- Sorbs1 (sorbin and SH3 domain containing 1)
- Sp3 (trans-acting transcription factor 3)
- Srebf2 (sterol regulatory element binding factor 2)
- Srgap1 (SLIT-ROBO Rho GTPase activating protein 1)
- Srgap2 (SLIT-ROBO Rho GTPase activating protein 2)
- Srgap3 (SLIT-ROBO Rho GTPase activating protein 3)
- Srrt (serrate RNA effector molecule homolog (Arabidopsis))
- Tacc1 (transforming, acidic coiled-coil containing protein 1)
- Tank (TRAF family member-associated Nf-kappa B activator)
- Tcerg1 (transcription elongation regulator 1 (CA150))
- Togaram1 (TOG array regulator of axonemal microtubules 1)
- Trafd1 (TRAF type zinc finger domain containing 1)
- Tshz3 (teashirt zinc finger family member 3)
- Txndc11 (thioredoxin domain containing 11)
- Ubac1 (ubiquitin associated domain containing 1)
- Ube2k (ubiquitin-conjugating enzyme E2K)
- Usp9x (ubiquitin specific peptidase 9, X chromosome)
- Usp9y (ubiquitin specific peptidase 9, Y chromosome)
- Wac (WW domain containing adaptor with coiled-coil)
- Wbp4 (WW domain binding protein 4)
- Wdr91 (WD repeat domain 91)
- Ywhab (tyrosine 3-monooxygenase/tryptophan 5-monooxygenase activation protein, beta polypeptide)
- Zbtb16 (zinc finger and BTB domain containing 16)
- Zfyve19 (zinc finger, FYVE domain containing 19)
- Zmynd8 (zinc finger, MYND-type containing 8)
